# Cortex RNA M17 Module (Grey60) PMID26900923

Organism: Homo sapiens
Source: Enrichr library HDSigDB Human 2021
Set type: gene signatures collected for Huntington's disease research
Resource: https://www.hdinhd.org/

Genes (268):
AAMP, AARSD1, ADPRH, ADPRS, AIP, AKR1A1, ANAPC11, ANAPC2, ANAPC7, APRT, ARHGDIG, ATP5F1E, ATP5F1EP2, ATP5IF1, ATP5MC3, BASP1, BAX, BLOC1S1, BRI3, CAVIN3, CBR1, CCDC12, CCK, CDK4, CDK5,
CENPT, CENPV, CENPX, CFAP410, CHCHD6, CHMP1A, CHMP4B, CHMP4BP1, CHMP6, CHMP7, CIB1, CISD3, COA8, COQ7, COX17, COX19, COX4I1, COX7C, CSPG5, CTNNBIP1, CTSZ, CUEDC2, CYC1, DCTN2, DEAF1,
DHODH, DMAC2, DPM2, DRAP1, ECH1, ECI1, EIF2B4, EIF3G, ELP5, ERGIC3, ERP29, ETFB, EWSR1, FAM110A, FARS2, FIBP, FIS1, FJX1, FKBP1B, FLOT2, FMC1, FMC1-LUC7L2, FNDC4, FTH1, FTL,
FUOM, G6PC3, GALE, GDAP1L1, GEMIN7, GLRX5, GNAI2, GNPTG, GPANK1, GPI, GPN2, GPX4, GSTT1, GTF2F1, GUK1, HIGD2A, HIGD2B, HSD17B8, IMP3, INAFM1, ITM2C, KDELR1, LAMTOR1, LAMTOR4, LGMN,
MACROD1, MAF1, MANBAL, MAP1LC3A, MARCHF2, MCRIP1, MDH2, MECR, MEIS3, MEIS3P1, MEIS3P2, METTL26, MGST3, MIEF2, MPND, MRPL14, MRPL37, MRPL53, MRPL55, MRPL58, MRPS16, MRPS18A, MRPS24, MRPS28, MRPS34,
MRTO4, MSRB1, MYL6B, NAA10, NAA11, NAA38, NCBP2AS2, NDUFB8, NDUFB9, NDUFS6, NDUFV1, NDUFV3, NENF, NINJ1, NKAIN4, NME1-NME2, NME2, NME2P1, NT5C, NTSR1, NUDT9, ORMDL3, OXA1L, PCBP1, PDXP,
PDZD4, PFN1, PHB2, PIH1D1, PINK1, PITHD1, PLEKHJ1, PMM1, PMVK, POLR3H, POP7, PPP1R14B, PPP4C, PRAF2, PRELID1, PRXL2B, PTGES2, PTGES3L-AARSD1, PTPA, PYM1, RAB24, RAB33A, RABGGTA, RACK1, RAMP1,
RFC2, RHNO1, RIC8A, RNF114, RNF167, RNF187, RNF220, RNF5, RPL13A, RPL14, RPL18, RPL18A, RPL29, RPL8, RPP21, RPP25, RPS14, RPS15, RPS17, RPS19, RPS2, RPS20, RPS21, RPS5, RPS9,
RPSA, RPSA2, SDHB, SDR39U1, SELENOH, SELENOW, SERP2, SHARPIN, SIRT3, SLC25A28, SLC25A38, SLC25A4, SLC61A1, SMARCB1, SMARCD3, SMPD2, SNHG6, SNHG8, SNRNP25, SNX17, SPR, SRSF9, SSNA1, SSR4, ST6GALNAC6,
STK16, SVBP, SYF2, SYT5, TBCB, TEN1, THAP11, TMED9, TMEM147, TMEM250, TMEM9, TMSB10, TOMM40L, TOMM6, TOR2A, TPRG1L, TRIM28, TRIR, TRMT2A, TRNP1, TSEN34, TSFM, TSR3, TUBB, TXNL4A,
U2AF2, UBE2M, UCHL1, UQCC2, UQCC3, UQCR10, UQCR11, USE1, USF1, VPS28, WASH2P, WASH3P, WASH4P, WASH6P, WASHC1, ZC3H10, ZNF746, ZNHIT1

Study: PMID:26900923
